Organism: Homo sapiens
Source: Harmonizome dataset DeepCoverMOA Drug Mechanisms of Action
Set type: drug perturbation
Association: gene-small molecule associations by differential expression of gene following small molecule perturbation
Measurement: protein expression by mass spectrometry

High expression (100):
NR1D2 CLK1 UHMK1 TSPAN3 PDCD4 FAM110A CLK4 PCK2 CYP1A1 TINAGL1 SLFN5 CD63 COL2A1 FYN HSPG2 TRIM2 KDELR1 ALDH3B1 SLC49A4 PCMTD1 TRIB3 DHRS2 PCLO ULBP1 TMEM59
AXL RBCK1 SLC1A4 OPTN NIBAN1 H6PD SLC38A2 MSRB2 IFITM3 PTPRD NBR1 ADGRF1 ESCO1 PLD3 FZD2 CTHRC1 ZNF397 PHYKPL NDFIP1 PPARD LTBP3 IFRD1 LAMA5 ITM2C BLOC1S5
KMT2B FN1 RNF13 MSL3B PLA2G6 VSIR ITM2B KIAA1191 MEGF8 FBXL8 SYTL1 AJUBA SLC16A6 RHOB MFGE8 MLXIPL IRF9 IRS2 P2RX4 TMEM219 SYNE3 DNAH6 LMLN COL1A1 TRIM29
FAM120C NCOA4 GPT2 CDKN1A FGFBP1 SH3BP2 TNFRSF10D PTPRF CREG1 ALPK1 ASXL2 ZBTB38 ZC3H6 NR4A1 PPL TBC1D14 COL18A1 ZNF691 NR3C1 LAPTM4A TMEM87B MAN2C1 MSANTD3 SIGIRR APOB

Low expression (100):
HIPK1, RPS6KA4, ADAM19, ZRANB1, ANAPC11, CPEB2, ANKRD39, NES, TPGS1, CDC123, PRELID3B, EGR1, PRELID1, NKIRAS1, ODC1, DNAJB5, PPP2R3C, MYH15, PPP1R13B, PDP2, PRICKLE3, SBSN, RNF26, PTPN18, KLHL21,
AEN, ASPM, AMD1, ZNF335, CDC25B, PTOV1, PHLDA2, PIP, TET2, TENT5A, TUSC2, UBE2C, ALKBH6, UBE2S, CDC20, ZNF544, CCNA2, UBE3D, CADPS, CCDC138, REEP3, KCTD5, MICA, SATB1, ARL13B,
JAG1, ZCCHC2, AAGAB, TRAK2, RRM2, TGFB1, CCNA1, ABHD4, DUSP5, PDSS1, SATB2, FOSL1, GCH1, SLC25A30, HIF1A, FRRS1, MELK, CDC6, EIF1AD, TUT1, OTUB2, ARL16, NOPCHAP1, SSX2IP, SMTN,
CSDE1, AZGP1, CILP2, CFAP47, NAAA, HGH1, EGFL7, DNAJA1, DIXDC1, ARHGAP19, FEM1A, MAGEA12, CPA4, IL27RA, MAP3K2, MMADHC, ANKRD52, PLK1, MYH7B, TPRN, PTTG1, MLPH, CCNB1, CLNS1A, ASB6

Gene set: Toceranib
Link: https://pubchem.ncbi.nlm.nih.gov/compound/5329106
